Teijin compound 1
Homo sapiens, Harmonizome dataset DeepCoverMOA Drug Mechanisms of Action

Link: https://pubchem.ncbi.nlm.nih.gov/compound/76453683
Set type: drug perturbation
Association: gene-small molecule associations by differential expression of gene following small molecule perturbation
Measurement: protein expression by mass spectrometry

High expression (100):
- FN1 (fibronectin 1)
- TSPAN3 (tetraspanin 3)
- CD63 (CD63 molecule)
- MACIR (macrophage immunometabolism regulator)
- APOB (apolipoprotein B)
- ZNF219 (zinc finger protein 219)
- ADGRE2 (adhesion G protein-coupled receptor E2)
- SUCO (SUN domain containing ossification factor)
- MYH13 (myosin heavy chain 13)
- VIM (vimentin)
- HKDC1 (hexokinase domain containing 1)
- PTTG1IP (PTTG1 interacting protein)
- BHLHA15 (basic helix-loop-helix family member a15)
- TCOF1 (treacle ribosome biogenesis factor 1)
- MIS12 (MIS12 kinetochore complex component)
- RNF187 (ring finger protein 187)
- BCORL1 (BCL6 corepressor like 1)
- B4GAT1 (beta-1,4-glucuronyltransferase 1)
- PLPP2 (phospholipid phosphatase 2)
- IFNGR1 (interferon gamma receptor 1)
- PAQR7 (progestin and adipoQ receptor family member 7)
- MYZAP (myocardial zonula adherens protein)
- IFI30 (IFI30 lysosomal thiol reductase)
- ELOVL6 (ELOVL fatty acid elongase 6)
- KMT2B (lysine methyltransferase 2B)
- PAH (phenylalanine hydroxylase)
- WIPI1 (WD repeat domain, phosphoinositide interacting 1)
- SCARB1 (scavenger receptor class B member 1)
- DISP1 (dispatched RND transporter family member 1)
- RNASET2 (ribonuclease T2)
- SEMA4D (semaphorin 4D)
- SEZ6L2 (seizure related 6 homolog like 2)
- CHCHD2P9 (coiled-coil-helix-coiled-coil-helix domain containing 2 pseudogene 9)
- KIAA1210 (KIAA1210)
- MICOS10 (mitochondrial contact site and cristae organizing system subunit 10)
- CEP68 (centrosomal protein 68)
- IGSF8 (immunoglobulin superfamily member 8)
- UBE2J2 (ubiquitin conjugating enzyme E2 J2)
- TNFAIP1 (TNF alpha induced protein 1)
- UPP1 (uridine phosphorylase 1)
- TMEM41B (transmembrane protein 41B)
- DDTL (D-dopachrome tautomerase like)
- CYP51A1 (cytochrome P450 family 51 subfamily A member 1)
- CYP2U1 (cytochrome P450 family 2 subfamily U member 1)
- SPINT2 (serine peptidase inhibitor, Kunitz type 2)
- NOTCH3 (notch receptor 3)
- CLOCK (clock circadian regulator)
- TRAK2 (trafficking kinesin protein 2)
- ZNF669 (zinc finger protein 669)
- KDM6B (lysine demethylase 6B)
- XIRP1 (xin actin binding repeat containing 1)
- CYP1A1 (cytochrome P450 family 1 subfamily A member 1)
- TMEM59 (transmembrane protein 59)
- CLASP2 (cytoplasmic linker associated protein 2)
- CCDC57 (coiled-coil domain containing 57)
- LMTK2 (lemur tail kinase 2)
- NCOA4 (nuclear receptor coactivator 4)
- RNF166 (ring finger protein 166)
- CD274 (CD274 molecule)
- KBTBD11 (kelch repeat and BTB domain containing 11)
- TIMM10 (translocase of inner mitochondrial membrane 10)
- TSPAN33 (tetraspanin 33)
- NIBAN1 (niban apoptosis regulator 1)
- ST6GAL1 (ST6 beta-galactoside alpha-2,6-sialyltransferase 1)
- GPATCH3 (G-patch domain containing 3)
- SLC35F6 (solute carrier family 35 member F6)
- CTSA (cathepsin A)
- SDC1 (syndecan 1)
- MMADHC (metabolism of cobalamin associated D)
- NDUFS4 (NADH:ubiquinone oxidoreductase subunit S4)
- ATG10 (autophagy related 10)
- KLF10 (KLF transcription factor 10)
- ING5 (inhibitor of growth family member 5)
- CERS4 (ceramide synthase 4)
- SNRPF (small nuclear ribonucleoprotein polypeptide F)
- ARG2 (arginase 2)
- KMT2C (lysine methyltransferase 2C)
- KDELR2 (KDEL endoplasmic reticulum protein retention receptor 2)
- TRIM9 (tripartite motif containing 9)
- SLC39A11 (solute carrier family 39 member 11)
- LRRFIP1 (LRR binding FLII interacting protein 1)
- ZBTB25 (zinc finger and BTB domain containing 25)
- MSMO1 (methylsterol monooxygenase 1)
- MPV17L2 (MPV17 mitochondrial inner membrane protein like 2)
- SELENOK (selenoprotein K)
- NUCKS1 (nuclear casein kinase and cyclin dependent kinase substrate 1)
- NFE2L3 (NFE2 like bZIP transcription factor 3)
- SLC39A7 (solute carrier family 39 member 7)
- ABLIM2 (actin binding LIM protein family member 2)
- COPZ1 (coat protein complex I subunit zeta 1)
- SGCE (sarcoglycan epsilon)
- HERC3 (HECT and RLD domain containing E3 ubiquitin protein ligase 3)
- DNAJC5 (DnaJ heat shock protein family (Hsp40) member C5)
- HIF1A (hypoxia inducible factor 1 subunit alpha)
- CD81 (CD81 molecule)
- SLC6A9 (solute carrier family 6 member 9)
- SEMA3B (semaphorin 3B)
- DTX2 (deltex E3 ubiquitin ligase 2)
- TMEM200A (transmembrane protein 200A)
- RAB27B (RAB27B, member RAS oncogene family)

Low expression (99):
PIP, MYL11, IGFN1, EIF4EBP1, SMC1B, NAAA, WHAMM, MYH3, KPTN, DNAJB9, DCBLD1, COL13A1, COX16, DHRS2, MADD, C9orf40, F13A1, ZBTB46, SMPD1, FAM241B, STMN2, SRRD, ASAP3, CCND3, ASAH1,
DCAF10, PHPT1, DERPC, TOR4A, FURIN, NEIL3, ABHD18, KLHL29, PLPP6, SLC26A11, TEN1, H1-6, MBOAT1, SETD9, LYRM1, CINP, SELENOW, COMMD6, ESYT2, ARHGAP28, ZNF2, LMX1B, CROCC2, SFI1, MCOLN1,
PCTP, PDCD7, NDEL1, ATG4D, B2M, ENO1, HLA-E, HINT2, BPTF, NOL12, TMEM64, PPP1CC, KDM8, TRIAP1, SCLT1, PSAP, NIPA2, ZNF274, AMACR, FAM110C, XTBD1, DESI2, DST, ANGPTL4, ASB7,
ZDHHC23, TAF10, EPB41L1, TRIM68, PUSL1, KCTD17, PLOD2, ANO8, CSTF2, CASZ1, FAM193B, ZNF142, ADAMTS7, ZWINT, NUS1, RBFA, CTHRC1, PPT1, STARD4, ABCD1, KAT6B, CORO1A, DOCK10, EPN3
